HDAC1-SHRNA2
Homo sapiens, Enrichr library LINCS L1000 CRISPR KO Consensus Sigs

Set type: genes differentially expressed after knockdown, knockout, mutation or overexpression of the named gene
Resource: https://maayanlab.cloud/sigcom-lincs/#/Download

Up-regulated or higher (245):
CSTA, GLUL, AIM2, CAPN6, VCAM1, PROX1, CCL19, ANXA2, FCGR2C, C3AR1, KRT19, FHL1, TNFRSF12A, GIMAP4, AMIGO2, SOX4, ACKR3, GSTZ1, TLR5, NDC80, SLC37A4, HP, LBP, AQP1, FGG,
NNMT, IGSF3, CHRDL1, PCYOX1, IDO1, CKS2, PIK3R1, AP2B1, CD36, MAPK13, ADA2, YME1L1, SLC38A1, BTG1, HEBP1, MAF, TSPAN12, ALDH18A1, ALOX5, LOX, CDKN1B, SCARB2, CHMP4A, MPZL2, INTS8,
CGGBP1, HES1, PODXL, FN1, BZW2, CP, PGRMC2, CTNNAL1, ZBTB38, DENND2D, CXCR4, PRSS21, UBE2D1, ERF, COL4A5, TCTN1, TTK, SLC35D1, BTG2, TSC22D1, IRF6, IGF1, C1QB, TRIM13, RNPS1,
EREG, APOA1, TLR4, ELF5, TMEM259, NINJ1, ANKRD46, CXADR, MPHOSPH8, AKAP8L, NADK, SLC7A7, CCL21, GANAB, RNF128, SELENOP, HP1BP3, IL10RA, ETS2, SPIN1, SEC24D, SAT1, ICAM1, ICA1, PLXNC1,
TGFB1, PLEK, NR2F6, ARMCX2, CHI3L1, SRD5A1, AFP, APBB2, GZMB, FZD6, SERPINA5, GGPS1, CCNB2, ARHGEF12, MATN2, IER5, CLIC2, FKBP5, AGO3, ZNF665, CLEC7A, FCMR, SARAF, FGB, PBK,
GMPR2, PTHLH, DDX10, THEMIS2, KIF5C, ZDHHC6, COL1A2, PDIA5, CD14, DSP, CASP1, BMPR1A, GZMA, RFC5, TXNL4B, ATF3, PAN2, TXNIP, WNT5A, TFAP2A, F5, IKZF1, CYBB, DUSP1, ZW10,
CDK14, PPP2R5A, STK10, KRT7, CXCL13, PAEP, GBP1, DUSP3, TSPAN6, RNMT, TSPAN5, ACOT9, APOB, ZNF331, FPR1, OXA1L, TNFRSF21, STARD7, DUSP11, SEMA3C, RBM34, FGA, UAP1, KCTD12, RBM7,
DTX4, INSIG1, RRAS2, CXCL9, TNFRSF1B, FABP4, C2CD5, CLDN8, CFB, INTS3, C3, PLXNA1, ZNF91, SNAI2, LEPROTL1, DNAJA3, SOX9, KIF1B, CXCL10, LAPTM4B, CREG1, RIPK2, NFKBIE, MAMLD1, TMED5,
BCL6, RDX, HBB, SERPING1, PEA15, SIDT2, TSPYL5, EIF5A, MLLT11, ESRP1, CCNB1, CDH2, FOXO4, FOLR1, CTNND1, PLPP3, KRT23, HOOK2, TF, BHLHE41, TACSTD2, EHF, ARL4A, SOSTDC1, MMP12,
SLPI, GABRP, TOR1A, APOA2, NEBL, CLU, TMEM70, APOC1, ADGRG2, G0S2, POSTN, PHLDA1, CCR5, KRAS, SUPV3L1, PLA2G7, SLAMF7, GIMAP6, TUFT1, ST6GALNAC5

Down-regulated or lower (247):
ABCB1, ACE2, ADAT1, ADRM1, AEBP1, AGR2, AGTPBP1, AGTR1, ALDH1A3, AMD1, ANXA1, AP2S1, ASMTL, ASPN, ATP1B1, ATP5F1D, ATP5F1E, ATP5PD, ATP6V0E2, ATP6V1D, BASP1, BAZ1A, BDH2, BNIP3L, BPHL,
C1QBP, CACYBP, CCL2, CD74, CD9, CDC20, CDC25B, CDH3, CDK5R1, CHD3, CHGB, CHORDC1, CIAPIN1, CLEC11A, CLIP2, COL6A2, COPS7A, COXFA4, CPM, CTSG, CTSZ, CXCL1, DBI, DCUN1D4, DDT,
DEFB4A, DHRS9, DLD, DNMT1, DRAP1, DTNA, EAF2, EAPP, ECM1, EEF1A2, EFHC1, ENO2, EPHA3, ESR1, FABP5, FOS, FRY, FST, FZD2, FZD7, GALC, GDF15, GNG11, GOLGA8H, GSTA4,
HDAC2, HDAC4, HDDC2, HDHD5, HERC2, HHEX, HMG20B, HNRNPL, HOMER2, HOXB6, HOXB7, HSD17B10, HSF2, HSP90AA1, HSPH1, IDH2, IFI35, IFIT1, IFITM1, IFITM2, IFITM3, IGF2BP3, IRF7, ISG15, ITM2C,
ITPRID2, JAM3, JMJD6, JPT1, KBTBD11, KCND3, KLK10, LAMC1, LCN2, LGALS1, LMNB2, LMO2, LOXL2, LPP, LRRFIP1, LSM2, LSM5, MACF1, MAGEA1, MAGEA4, MAP2K2, MARCKSL1, MCUB, MDFIC, MDK,
MDM4, ME2, MEIS2, MFAP2, MGLL, MICA, MICAL1, MKNK1, MLLT3, MMD, MMP11, MN1, MPO, MS4A3, MSMB, MT1F, MT1M, MT1X, MTA1, MTHFD2, MX1, NBL1, NDUFA3, NDUFB1, NDUFC1,
NETO2, NHP2, NNT, NPEPPS, NPM3, NPTX2, NPY, NT5DC2, NUTF2, NXT2, P4HTM, PACSIN3, PAMR1, PCSK1N, PDGFC, PDLIM1, PDLIM3, PFDN4, PFN1, PHLPP1, PIK3C2B, PIN1, PKM, PLTP, PMP22,
POLG2, POLR2I, POLR2L, PPDPF, PRAME, PRELID3B, PRG2, PRKAR2B, PRKCA, PROCR, PSAT1, PXDC1, PXDN, QPCT, RAB33A, RAD51C, RAMP1, RBP1, RCAN1, RCN1, REV3L, RGS4, RGS5, RHOB, RHOBTB1,
RORA, RPIA, RPL36, RTN2, S100A10, S100A12, S100A7, S100P, SCAF4, SELENOW, SEZ6L2, SH3BGRL3, SHOX2, SLC25A14, SLC4A4, SLC75A1, SLCO4A1, SLIRP, SMYD3, SNF8, SNRPD1, SPATA20, SPON2, SPOP, SPRED2,
SPRY4, SRPX, STOM, TACC1, TCEAL1, TCN1, TCP1, TFAP2C, TFF3, THOC2, TKTL1, TM4SF1, TOMM22, TPPP3, TRIB3, TUBB6, TXN, UXT, WASF1, XBP1, ZDHHC11, ZNF281
